GRIK3
Homo sapiens, Harmonizome dataset LINCS L1000 CMAP CRISPR Knockout Consensus Signatures

glutamate receptor, ionotropic, kainate 3. Glutamate receptors are the predominant excitatory neurotransmitter receptors in the mammalian brain and are activated in a variety of normal neurophysiologic processes. This gene product belongs to the kainate family of glutamate receptors, which are composed of four subunits and function as ligand-activated ion channels. It is not certain if the subunit encoded by this gene is subject to RNA editing as the other 2 family members (GRIK1 and GRIK2). A Ser310Ala polymorphism has been associated with schizophrenia, and there are conflicting reports of its association with the pathogenesis of delirium tremens in alcoholics. [provided by RefSeq, Jul 2008] (NCBI Entrez Gene Database, 2899)

Link: https://ncbi.nlm.nih.gov/gene/2899
Set type: gene perturbation
Association: gene-gene associations by differential expression of gene A following perturbation of gene B
Measurement: gene expression by L1000 assay

Increased expression (250):
XIC, NUSAP1, S100A8, CA2, NFKBIE, CXCL9, S100A9, LGALS2, GZMK, SERPINA1, LTF, RASGRP1, LSM5, S100A2, TNNT1, CLEC7A, ZBTB18, CKS2, ABHD4, PRKAR2B, PCLAF, FCN1, GTPBP8, CXCL10, IL1RN,
POLE3, H2AC6, COCH, NMU, SLC6A8, CST7, HBD, PEG10, LYZ, CSTA, COQ8A, DAXX, CD52, KRT5, CSF2RB, H1-2, IL7R, FYB1, FGG, PLAAT4, PPBP, BIRC3, NQO2, GZMA, IDO1,
ACTN1, AK4, RPA3, CCL5, PF4, SNRPD2, RAB32, AHSP, FGFR3, ASPN, KRT81, PRAME, MARCKSL1, VCAN, GSTM3, CD36, CCL19, RGS10, PTTG1, CPVL, SLC4A1, CYBB, CA12, RGCC, S100A12,
MMP9, ST3GAL6, ITGAE, HINT1, MPO, GNAS, PLEK, AP1S2, MT1F, BBOX1, CD2, PADI2, UROD, CD3D, RPL26L1, H2BC5, SMARCD3, CD48, CLNS1A, NDUFB6, LST1, S100A10, EAPP, GALNT2, GSTO1,
NHS, CHST2, TXNIP, NRGN, IARS2, ALDH8A1, ITGA4, GNG11, SNCA, GSTP1, IL15, GFOD3P, TLR2, ALAS2, CHI3L1, CRK, H1-10, SLC22A4, DPYD, PARK7, F2RL1, PDCD4, TXN, NDUFB1, ECHDC3,
PITX1, NDUFB5, PSMA7, MRPL40, G0S2, CD8A, CDH6, ADH5, POLE2, TAL1, STEAP1, SLC44A4, TP53TG1, LDB3, PRDX2, BHMT, KMO, CXCL12, MPZL2, CHST15, SLC7A7, TIMM8B, ZNF189, ASB13, FAM162A,
HTRA1, TFEC, TMEM14B, HPRT1, TFRC, STOM, PRKCQ, ISYNA1, UQCR11, ID1, AQP9, GGH, TNFAIP3, MGAM, KLRB1, UFD1, PPIF, CDK14, AKR1B1, CELSR2, EGLN1, PFDN5, UBAC1, RNASE6, NT5E,
UBE2E3, VWA1, F2R, PIK3CB, CAPN3, RPL36, CD3E, ATP5MJ, NDN, CD59, CENPF, POLR2L, KRT13, ADD3, NOX4, KRT14, IL2RG, CILP, CNIH4, PDGFC, ZNF185, EDN1, VAV3, SSBP1, PLAAT1,
APOC1, MCUB, MAL, EIF2S3, PLOD2, NDUFAB1, EFEMP1, MAT2B, ENO3, MT1G, SELL, POLR2G, PDP1, NDUFA7, AIF1, APOC2, C1orf54, RELB, GCH1, SPDEF, FGL2, DEFB1, RPS27L, SGK1, TM7SF3,
MMP11, ATP5PD, CHMP6, NINJ1, LGALS3, MNDA, H2AC25, RBL2, KDM6A, BET1, SERPINB9, DYSF, GMFG, TEX10, SLC16A1, LGALS13, LDOC1, GBE1, TGFBI, C5AR1, CLEC5A, ACAT2, SLC38A2, IGSF6, AREG

Decreased expression (250):
RPS4Y1, KDM5D, EIF1AY, SNAP25, PCSK1, RHOBTB3, ADI1, MX1, DHRS2, BMP2, GRIA2, CCN2, RHOB, MAOA, CHGB, NFATC3, CH25H, ASCL1, PLA2G2A, CASP10, CXCL1, LMO3, SYT1, ISG15, TGFBR3,
MCOLN1, MAP7, NEFM, SLIT2, APOD, SELENOP, KANK2, PRUNE2, DSTN, GAB2, MGLL, MGP, SPINK1, COLEC12, MEN1, FRS2, NTRK2, TFF3, PMM2, STMN2, HMGCS1, MFAP4, ADAMTS1, DDX3Y, PMP22,
HOXB6, SETBP1, IL6, MYH11, NEFH, DCLK1, NFASC, TWIST1, WIF1, USP9Y, MAST4, NDNF, TENT5A, C1QB, CDK5R1, ABAT, SCGB1A1, CCL18, ACKR3, NLGN4X, TMEM100, ZW10, ANOS1, CACNB2, RNPS1,
TM9SF3, KCNK3, FERMT2, ZMIZ1, ACTG2, DPYSL3, SF3B4, LIF, CTSZ, IFI27, CARMIL1, ENOPH1, NR4A1, ABHD2, CALCA, MRPS30, RET, IRS2, SYBU, DAPK1, SCGN, MACF1, PTCH1, CTNNA2, GPM6A,
SFTPB, ENPP4, DNAJC10, RRBP1, MMP2, COG5, FAM30A, ANKRD11, SCRG1, AMPH, PENK, TUBB2B, NKX2-1, TXNDC9, FOXJ3, ADAR, NOVA1, RAB8A, HS3ST2, SECISBP2L, NAV3, NBPF10, SLC39A6, NCOA6, EGR3,
SCG5, PLTP, GOLGA8H, GLS, GPC3, SFTPA2, GPNMB, MEOX2, STAT6, KLF5, NR4A2, FMOD, GOLPH3, CFH, CACNA1D, IFIT1, SRPX2, DNAJC6, PTPRN2, TCF21, CDH11, TAGLN, CHAC1, MAPKAPK2, FUT1,
PARVA, UGT2B17, L1CAM, NEAT1, CCNA2, HBEGF, DDR2, C1QA, SEMA3C, BAALC, HSPB8, EGR2, IL1R1, PLCB4, NDRG4, C14orf132, NFAT5, FGFR1, LMNA, ACACA, APBB2, GPATCH8, KRT20, APLP1, ACTC1,
IGFBP6, AMDHD2, NSG2, RBCK1, FBP1, DYNC1LI2, BCAT2, FXYD6, FKBP2, FOSB, PARP2, REV3L, IL24, LPIN1, AHCYL1, TNFRSF1A, DST, FCER2, SEMA5A, SASH1, MYO6, NIT1, SYNRG, LPCAT1, POGK,
CD99, ERP29, APLNR, ZNF91, TNC, PDGFRA, NARS1, REEP1, SI, ZMYM2, TMEM267, DYNLL1, OAS2, TMEM131, CXCL6, PFKP, HMGCS2, CREB3L2, NPTN, TRIM37, TTLL7, VSIG4, TRIB3, PPFIBP1, INTS3,
SLC46A3, HERPUD1, ABCA6, IFI44, FAR2, SIDT2, MAB21L2, SLC12A2, FBLN5, ACSL1, ECM1, NUCB2, TRIM36, PBX3, TTTY15, C1R, TCIM, HNRNPA0, RMC1, YWHAH, PTGIS, CHP1, SMAD3, MDM2, SON
